Organism: Homo sapiens
Source: DSigDB
Evidence: expression signature from Connectivity Map microarrays

Up in HL60 cells (1):
NFAT5

Compound: lincomycin
